Gene set: Ppargc1a KO mouse GSE43798 sample 1347
Species: Mus musculus
Database: Enrichr library Gene Perturbations from GEO
Study: GSE43798
Set type: genes differentially expressed after knockdown, knockout, mutation or overexpression of the named gene
Resource: http://www.ncbi.nlm.nih.gov/geo/

Up-regulated or higher (224):
3110040M04Rik, A1cf, Abcb4, Abra, Acta1, Adam11, Adamts1, Adss1, Agt, Ahnak2, AI464131, Akip1, Aldh1a2, Alox5, Amot, Apold1, Aqp8, Atf3, Bag2, BC022687, Bcl2a1c, Bex1, Btg2, Casp4, Ccl17,
Ccl2, Ccl6, Ccl7, Ccl8, Ccn1, Cd209a, Cd24a, Cd52, Cd68, Cdkn1a, Cfap126, Ch25h, Ciart, Cnksr1, Col8a1, Coro1c, Cpxm2, Crip3, Ctla2a, Cuzd1, Ddah1, Ddn, Depdc7, Dnph1, Ear1,
Ear10, Ear12, Efhd2, Egr1, Egr2, Elovl7, Emd, Enkur, Fgf6, Fgl2, Fhl1, Fos, Fosb, Frrs1, Frzb, Fstl4, G530011O06Rik, Gabrb2, Gamt, Gbp11, Gcnt1, Gdf15, Gm10033, Gm12618, Golm2,
Gpd1, Grin2c, Gtf2b, Haus8, Hbegf, Hmgn5, Hspa1b, Htra4, Dap, Ier5, Igsf1, Impdh2, Jun, Kcne1, Kcnq4, Klrb1b, Klri1, Krt18, Laptm4b, Ldaf1, Lgi2, Lrmda, Lrrc52, Ly96, Maged1,
Man2b2, Map2k6, Gck, Medag, Mfap5, Mir126a, Mir133a-1, Mir1a-2, Mir703, Ms4a6d, Msr1, Msrb1, Mt2, Mthfd2, Mybl1, Myh7, Myl1, Myl9, Nabp1, Nans, Nedd9, Nipsnap3b, Nkain1, Nme3, Nme5,
Nmrk2, Nos1, Nppb, Npy4r, Ear2, Nr4a1, Nr4a2, Nr4a3, Nudt11, Ociad2, Or5ak23, Osbpl3, Otud1, P2rx5, Pafah1b3, Parm1, Pcbd1, Pcgf6, Pdlim7, Pgam2, Phf11a, Pkdcc, Plcg2, Plekho1, Plk3,
Polr3g, Postn, Ppfia1, Ppp1r1c, Prkca, Psat1, Ptger4, Ptgs2, Ptp4a1, Pvt1, Pwwp3b, Qsox1, Renbp, Rhobtb3, Rxfp1, Scgb1c1, Scn1b, Scn4b, Selenow, Serpina3n, Serpine1, Serpine2, Sgpl1, Sik1, Slc16a3,
Slc33a1, Slc4a4, Slc6a8, Slc7a2, Smco1, Smtnl2, Snora16a, Snora65, Snord14d, Snord14e, Srf, Sun3, Tbcb, Tceal1, Tceal9, Tent5a, Terc, Tex38, Thbs1, Timp1, Tm4sf4, Tmem100, Tmem116, Tmem232, Tmem43,
Tmem62, Tnc, Tnfrsf12a, Trim47, Triqk, Tspan17, Tubb6, Ugp2, Vat1, Vcan, Wfdc17, Wfikkn2, Zfp455, Zfp52, Zfp534, Zfp677, Zfp932, Zfp934, Zfp946, Zfp948, Zfp980, Zfp982, Zfp983, Zfp991

Down-regulated or lower (376):
Sycp1, Mul1, Bola3, Idh3b, Cox5a, Ndufa10, Apba3, Guf1, Mcee, Kyat1, Zfp961, Arfrp1, Gdpd1, Mpc2, Fmc1, Pdhx, Uqcc6, Akr1b10, Zfp691, Klhl38, Phb2, Adra1a, Hmgb3, Esrra, Oxa1l,
Miga2, Ivd, Ubiad1, Atp5mc1, Pdp2, Ndufs5, Tmem53, Pyurf, Mrpl47, Nr0b2, Ndufs3, Mmut, Bcat2, Dlat, Slc31a1, Mims1, Ndufa9, Parl, Zbtb43, Oxct1, 4632415L05Rik, Flad1, Arhgap20, Hdhd2, Ndufa1,
Tmem143, Il15ra, Sdha, Ndufv2, Ndufa8, Msrb2, Slc27a1, Etfrf1, Hmgcs2, Coxfa4, Pfkfb1, Alkbh7, Gstm7, Aldh4a1, Sh3rf2, Vipas39, Cox4i1, Acsf3, Bckdhb, Smim8, Ciao3, Atp5pb, Got2, Got1, Aco2,
Mrpl34, Adsl, Tefm, Timm44, Slc25a38, Tsfm, Sdhb, Timm17a, Slc41a3, Afg1l, Abhd18, Timm21, Cideb, Atp5mg, Atp5pd, Atp5me, Ndufb2, Dhrs7, Echs1, Timm8a1, Tcap, Gstk1, Smim20, Taco1, Timm10,
Atad3a, Cabcoco1, Plscr2, Inmt, Pgam1, Kdg4, Tfb2m, Mrpl1, Mir677, Stard7, Phyh, Lrpprc, A930018M24Rik, Ndc1, Syt7, Fahd1, Or13a27, Mrpl19, Cycs, Ndufc2, Ddt, Lmf1, Zfp955b, Slc36a2, Hibch,
Tufm, Mavs, Uqcc1, Slc25a34, Sod2, Txn2, Ndufs2, Dbt, Fh1, Twnk, Suox, Ndufaf6, Or11g26, Sucla2, Immt, Tcp11l2, Ldhd, Dld, Rhot2, Tlcd1, Atp5f1d, Mtrf1l, Mtres1, Prdx5, Qrsl1, Chchd2,
Mrpl9, Atp5po, Or2t43, Vdac2, Uqcr11, Ndufb10, Galt, Bdh1, Ncbp2as2, Mir30e, Cox6b1, Tmem70, Dlst, Ptgr2, Gpr22, C1qbp, Aldh6a1, Tbrg4, Kyat3, Chchd7, Slc41a1, Ndufa11, Ndrg4, Dmac2, Mrpl35,
Abcb8, Uqcrc1, Etfa, Cox7a1, Cluh, Gatd3a, Mrpl12, Grpel1, Tnfaip2, Cox7a2, Pex19, Tomm40l, Auh, Mrps5, Uqcrq, Timm23, Erbb3, Dnajc15, Micos13, Lyrm7, Ndufv1, Aifm1, Yars2, Gcdh, Calr3,
Ecsit, Acadsb, Cox8a, 2310061I04Rik, Mrpl15, Cisd1, Idh3g, Ampd3, Clpp, Cox5b, Scd4, Ndufb9, Letm1, Mtfp1, Hspa9, St6galnac6, Ncapd2, Acad11, Afg3l2, Ndufb6, Uba52, Pdpr, Tfrc, Cox10, Samm50,
Or5m11b, Fastkd1, Ptcd3, Tac1, BC022713, Vegfb, Slc25a12, Mccc2, Ptges2, Atad1, Hpdl, Slc4a3, Trmt2b, Acat1, Prdx3, Ndufab1, Sdhc, Sdhaf2, Uqcrfs1, Cbr4, Mccc1, Gm5512, Tmx2, Ppa2, Ciapin1,
Coq7, Atp5f1e, Ndufa2, Cmc2, Ndufs6, Hccs, Tmem25, Atp5f1a, Mcrip2, Ak1, Naa20, Ndufs4, 1700071K01Rik, Ghitm, Gfm1, Ndufa5, Mrps27, Bckdha, Ndufs1, Chchd3, Ndufb8, Ckmt2, Mrps35, Pdhb, Ndufb3,
Ndufa12, Tomm5, 4632404H12Rik, Isca1, Micos10, Oxnad1, Atp5mf, Or5m3b, Ogdh, Timmdc1, Efnb3, Ndufaf4, Atp5mc3, Slc40a1, Chchd10, Dnajc11, Foxred1, Uqcrh, Mtx2, Mrpl45, Cep68, Fbxo44, Suclg1, Pank4, Khdrbs3,
Angpt1, Slc25a11, Lypd8l, Mrpl30, Mrpl18, Dnaja3, Pdss1, Zfp629, P2ry1, Snord7, Amacr, Or5m9b, Cyc1, Mrps9, Grm1, Pcca, Uqcr10, Acadvl, Phb1, Mdh2, Abhd10, Sirt5, Nudt7, Glrx5, Nudt6,
Mrpl41, Lgals6, Ndufc1, Atp5mj, Apoo, Slc25a5, Mrm3, Cox6a1, Coq6, Pccb, Dele1, Mrpl3, Bcl2l11, TAZ, Mrps2, Fars2, Mmachc, Uqcrc2, Ppm1k, Dnajc28, Yjefn3, Mrpl51, Ndufs8, Tmem161b, BC025920,
Coq9, Idh3a, Ndufb7, Rangrf, Sdr39u1, Adhfe1, Fastk, Atp5f1c, Coq5, Ehhadh, Kcnj3, Slc29a2, Hsd17b11, Atp5mk, Fuom, Gnb5, Opa1, Myef2l, BC023105, Sdhd, Ndufaf1, Mrpl55, Rtn4ip1, Pnpla2, Sirt3
